# PHA-00767505E-6596

Organism: Homo sapiens
Source: Harmonizome dataset CMAP Signatures of Differentially Expressed Genes for Small Molecules
Set type: small molecule perturbation
Association: gene-small molecule associations by differential expression of gene following small molecule perturbation
Measurement: gene expression by microarray

Increased expression (99):
- CORT (cortistatin)
- ZNF205 (zinc finger protein 205)
- HGSNAT (heparan-alpha-glucosaminide N-acetyltransferase)
- SLC35A2 (solute carrier family 35 member A2)
- CCNF (cyclin F)
- ERCC5 (ERCC excision repair 5, endonuclease)
- TDRD3 (tudor domain containing 3)
- SIRAL2 (SIR2 antiphage like 2)
- PKNOX1 (PBX/knotted 1 homeobox 1)
- RIBC2 (RIB43A domain with coiled-coils 2)
- DZANK1 (double zinc ribbon and ankyrin repeat domains 1)
- AP1S1 (adaptor related protein complex 1 subunit sigma 1)
- H4C4 (H4 clustered histone 4)
- EHHADH (enoyl-CoA hydratase and 3-hydroxyacyl CoA dehydrogenase)
- FOLR1 (folate receptor alpha)
- KHSRP (KH-type splicing regulatory protein)
- MED22 (mediator complex subunit 22)
- NCAPH2 (non-SMC condensin II complex subunit H2)
- DOK1 (docking protein 1)
- CDYL (chromodomain Y like)
- HIRA (histone cell cycle regulator)
- VPS37C (VPS37C subunit of ESCRT-I)
- CDC42BPA (CDC42 binding protein kinase alpha)
- MFGE8 (milk fat globule EGF and factor V/VIII domain containing)
- LMNB1 (lamin B1)
- SIRT3 (sirtuin 3)
- BCAS1 (brain enriched myelin associated protein 1)
- ACP3 (acid phosphatase 3)
- FER1L4 (fer-1 like family member 4 (pseudogene))
- SIRPA (signal regulatory protein alpha)
- GEMIN8 (gem nuclear organelle associated protein 8)
- KCNH2 (potassium voltage-gated channel subfamily H member 2)
- QKI (QKI, KH domain containing RNA binding)
- JUN (Jun proto-oncogene, AP-1 transcription factor subunit)
- WNT16 (Wnt family member 16)
- USP22 (ubiquitin specific peptidase 22)
- RCN1 (reticulocalbin 1)
- ITGA5 (integrin subunit alpha 5)
- CD40 (CD40 molecule)
- SRRM2 (serine/arginine repetitive matrix 2)
- POLL (DNA polymerase lambda)
- SATB2 (SATB homeobox 2)
- NUDT18 (nudix hydrolase 18)
- LYN (LYN proto-oncogene, Src family tyrosine kinase)
- GPR107 (G protein-coupled receptor 107)
- TAF13 (TATA-box binding protein associated factor 13)
- KLHL25 (kelch like family member 25)
- IQCE (IQ motif containing E)
- ARTN (artemin)
- GNAZ (G protein subunit alpha z)
- LIG3 (DNA ligase 3)
- PPFIA3 (PPFI scaffold protein A3)
- DCAF8 (DDB1 and CUL4 associated factor 8)
- LSM4 (LSM4 homolog, U6 small nuclear RNA and mRNA degradation associated)
- CLCN7 (Cl-/H+ antiporter 7)
- MZT2B (mitotic spindle organizing protein 2B)
- CEBPZ (CCAAT enhancer binding protein zeta)
- PLEKHO1 (pleckstrin homology domain containing O1)
- SLC25A17 (solute carrier family 25 member 17)
- GABRB2 (gamma-aminobutyric acid type A receptor subunit beta2)
- WDR25 (WD repeat domain 25)
- XYLT2 (xylosyltransferase 2)
- ING1 (inhibitor of growth family member 1)
- H1-3 (H1.3 linker histone, cluster member)
- SND1-IT1 (SND1 intronic transcript 1)
- AKAP12 (A-kinase anchoring protein 12)
- TMEM45A (transmembrane protein 45A)
- SF3A2 (splicing factor 3a subunit 2)
- DLG5 (discs large MAGUK scaffold protein 5)
- TADA3 (transcriptional adaptor 3)
- NOP16 (NOP16 nucleolar protein)
- HLA-F (major histocompatibility complex, class I, F)
- ATN1 (atrophin 1)
- LZTS3 (leucine zipper tumor suppressor family member 3)
- BMP7 (bone morphogenetic protein 7)
- DDR1-DT (DDR1 divergent transcript)
- MAP9 (microtubule associated protein 9)
- HNRNPA0 (heterogeneous nuclear ribonucleoprotein A0)
- ITIH2 (inter-alpha-trypsin inhibitor heavy chain 2)
- WDR48 (WD repeat domain 48)
- IRAK4 (interleukin 1 receptor associated kinase 4)
- RGS10 (regulator of G protein signaling 10)
- TRMU (tRNA mitochondrial 2-thiouridylase)
- AR (androgen receptor)
- PPP3R1 (protein phosphatase 3 regulatory subunit B, alpha)
- FAM174B (family with sequence similarity 174 member B)
- TAF15 (TATA-box binding protein associated factor 15)
- ZBTB17 (zinc finger and BTB domain containing 17)
- RPS6KA5 (ribosomal protein S6 kinase A5)
- PTK6 (protein tyrosine kinase 6)
- RAB3A (RAB3A, member RAS oncogene family)
- TMEM161A (transmembrane protein 161A)
- TUSC3 (tumor suppressor candidate 3)
- SEC24A (SEC24 homolog A, COPII component)
- INPP4A (inositol polyphosphate-4-phosphatase type I A)
- CNGB3 (cyclic nucleotide gated channel subunit beta 3)
- KIAA0930 (KIAA0930)
- GOSR2 (golgi SNAP receptor complex member 2)
- UNC93B1 (unc-93B1 regulator of TLR signaling)

Decreased expression (99):
- ABCA7 (ATP binding cassette subfamily A member 7)
- ABHD17A (abhydrolase domain containing 17A, depalmitoylase)
- AGMAT (agmatinase (putative))
- AKIP1 (A-kinase interacting protein 1)
- AKR1B1 (aldo-keto reductase family 1 member B)
- ARHGEF26 (Rho guanine nucleotide exchange factor 26)
- ASH1L (ASH1 like histone lysine methyltransferase)
- ATAD5 (ATPase family AAA domain containing 5)
- BAGE (B melanoma antigen)
- BCL11B (BCL11 transcription factor B)
- BRIP1 (BRCA1 interacting DNA helicase 1)
- BST2 (bone marrow stromal cell antigen 2)
- C1QTNF3 (C1q and TNF related 3)
- CACNA1H (calcium voltage-gated channel subunit alpha1 H)
- CAPN15 (calpain 15)
- CATSPERZ (catsper channel auxiliary subunit zeta)
- CBX8 (chromobox 8)
- CD53 (CD53 molecule)
- CDC37 (cell division cycle 37, HSP90 cochaperone)
- CDC42EP1 (CDC42 effector protein 1)
- CDK5 (cyclin dependent kinase 5)
- CEP85 (centrosomal protein 85)
- CHRNA5 (cholinergic receptor nicotinic alpha 5 subunit)
- CHST10 (carbohydrate sulfotransferase 10)
- CLDND1 (claudin domain containing 1)
- CRISP2 (cysteine rich secretory protein 2)
- CRLF2 (cytokine receptor like factor 2)
- CYBA (cytochrome b-245 alpha chain)
- DBNDD1 (dysbindin domain containing 1)
- DDA1 (DET1 and DDB1 associated 1)
- DEAF1 (DEAF1 transcription factor)
- DOC2A (double C2 domain alpha)
- EEF2KMT (eukaryotic elongation factor 2 lysine methyltransferase)
- EIF2S3 (eukaryotic translation initiation factor 2 subunit gamma)
- ENO3 (enolase 3)
- ERN2 (endoplasmic reticulum to nucleus signaling 2)
- EXTL2 (exostosin like glycosyltransferase 2)
- FAM30A (family with sequence similarity 30 member A)
- FKBP10 (FKBP prolyl isomerase 10)
- FOXRED2 (FAD dependent oxidoreductase domain containing 2)
- GALK1 (galactokinase 1)
- GDAP2 (ganglioside induced differentiation associated protein 2)
- GPHN (gephyrin)
- H2AC18 (H2A clustered histone 18)
- HMOX1 (heme oxygenase 1)
- IKZF5 (IKAROS family zinc finger 5)
- IL1RAPL2 (interleukin 1 receptor accessory protein like 2)
- ITGA3 (integrin subunit alpha 3)
- JUNB (JunB proto-oncogene, AP-1 transcription factor subunit)
- KLF3 (KLF transcription factor 3)
- KLHL12 (kelch like family member 12)
- KMT5A (lysine methyltransferase 5A)
- LRRC23 (leucine rich repeat containing 23)
- MCAT (malonyl-CoA-acyl carrier protein transacylase)
- MGAT4B (alpha-1,3-mannosyl-glycoprotein 4-beta-N-acetylglucosaminyltransferase B)
- MMP9 (matrix metallopeptidase 9)
- MOCS3 (molybdenum cofactor synthesis 3)
- MPDU1 (mannose-P-dolichol utilization defect 1)
- MTERF4 (mitochondrial transcription termination factor 4)
- NEK11 (NIMA related kinase 11)
- NRBP1 (nuclear receptor binding protein 1)
- NRSN2 (neurensin 2)
- ONECUT2 (one cut homeobox 2)
- OSGEPL1 (O-sialoglycoprotein endopeptidase like 1)
- PGD (phosphogluconate dehydrogenase)
- PLAAT4 (phospholipase A and acyltransferase 4)
- PLP2 (proteolipid protein 2)
- POGK (pogo transposable element derived with KRAB domain)
- PRELID3A (PRELI domain containing 3A)
- PRKCD (protein kinase C delta)
- PSMC3 (proteasome 26S subunit, ATPase 3)
- RAB23 (RAB23, member RAS oncogene family)
- RAC3 (Rac family small GTPase 3)
- RHBG (Rh family B glycoprotein)
- RNF126P1 (ring finger protein 126 pseudogene 1)
- ROM1 (retinal outer segment membrane protein 1)
- SAYSD1 (SAYSVFN motif domain containing 1)
- SCYL2 (SCY1 like pseudokinase 2)
- SGPP1 (sphingosine-1-phosphate phosphatase 1)
- SH3GLB2 (SH3 domain containing GRB2 like, endophilin B2)
- SLC25A40 (solute carrier family 25 member 40)
- SNX15 (sorting nexin 15)
- TARP (TCR gamma alternate reading frame protein)
- TBC1D17 (TBC1 domain family member 17)
- TCTN2 (tectonic family member 2)
- TMEM230 (transmembrane protein 230)
- TMLHE (trimethyllysine hydroxylase, epsilon)
- TNFRSF12A (TNF receptor superfamily member 12A)
- TRMT44 (tRNA methyltransferase 44 homolog)
- USP5 (ubiquitin specific peptidase 5)
- VEGFB (vascular endothelial growth factor B)
- VPS8 (VPS8 subunit of CORVET complex)
- WDR76 (WD repeat domain 76)
- YIPF5 (Yip1 domain family member 5)
- ZMAT5 (zinc finger matrin-type 5)
- ZNF141 (zinc finger protein 141)
- ZNF34 (zinc finger protein 34)
- ZNF552 (zinc finger protein 552)
- ZNF74 (zinc finger protein 74)
